# MRGPRX1 knockdown 96h MCF7

Organism: Homo sapiens
Source: Enrichr library L1000 Kinase and GPCR Perturbations
Set type: genes differentially expressed after knockdown, knockout, mutation or overexpression of the named gene
Resource: https://clue.io/

Up-regulated or higher (300):
HOXD11, CFHR5, MNAT1, SLC24A1, MDN1, MOGAT2, ZNF282, CYSLTR2, OTOF, MAPRE3, LILRA5, TCL6, NRG1, SMAD2, ME3, FAM13C, BCL2L2, AP1S1, ASCL3, GRID2, H2BC11, MTOR, LGALS8, DDA1, TMPRSS4,
ZNHIT6, PRPF6, AKAP3, PCDH11Y, KLHL4, LGALS13, SMIM2, MRPS11, E2F2, ATP12A, ATP6V1B1, GRP, FOXE3, CCT3, KANSL2, NGB, HOXD9, CCDC30, WRNIP1, GNAI1, MBNL3, RPE65, NR5A1, NUP58, PHYHIP,
SMIM8, PLPPR4, GPR68, METTL5, PDHX, RFXAP, TXNRD3, RCVRN, MGAT3, SLC1A7, LOC100130331, CRYBA4, RAB6A, FANCA, MCOLN1, BCAT1, PROZ, NOTCH1, MIP, GLRX3, KCNV1, PTPRT, TRIM48, PAK5, RFX1,
PCDHA5, VWA8, SPAM1, ADAMTS8, GJC2, LOC100131298, GHRH, LOC100507009, KLHL22, PSMD5, ABCG4, POU6F2, ELL2, ELP1, CNR1, CCPG1, NOS1, APOL3, SLC25A14, SAP18, KIAA1654, PTMS, GABRA2, TUBA8, CALCR,
RIT2, TMEM238L, QTRT1, HSP90B1, MAGOH2P, OTUD3, GGH, SHC3, SPART, TIMM44, CCDC40, HDAC11, NFKBIB, MCTP2, TBX1, ZNF280B, MAGEA11, ZFHX2, MAP3K10, CD22, AATF, RARA, KRT84, CDK17, TFAP2A,
TXNL4A, PLA2G5, AKR7A3, CTDSPL, OR2B2, GJB5, NMT1, TMEM123, AMACR, UNC93A, SLC4A5, CCT8L2, DLK2, ST20, FN3K, SSX7, BBS10, SMPDL3B, UMOD, LPCAT3, LYPLA1, C5AR2, LZTS1, MRPS10, BLVRA,
CASP2, TMSB4Y, IL22, PAPPA2, SPRR1B, ZNF816, LGALS14, YIPF5, RBPJL, PLEKHA8P1, MAP3K13, RGS14, LOC100505960, EFCAB6, ATXN3, GRIN2A, NOVA2, RPL7, IBTK, TSC22D3, LOC92249, WSCD2, PRDM10, TUFT1, H2BC12L,
GABRQ, DRC11, RER1, PMCH, EPS15L1, SLC49A3, OR2J2, HR44, R3HDM1, PDE6A, MAN2A2, MED25, TAPT1, GFOD1, PFKFB1, SLC9A3, CCDC25, HOXA6, RNF13, RPL8, PNPLA6, DUX4L8, METTL2B, DEFB126, KCNMB3,
GCNT4, TRBC2, GNRH2, GPR173, SOX14, SOCS7, THAP3, PKNOX2, FAAP100, FAM114A2, RIOK3, VAV3, MAP2K5, SLCO2B1, BRD9, NFYC, CUEDC1, HCG26, DPF1, NMUR1, SYT12, S1PR2, NDUFA9, HTR1A, IFNA16,
SDHB, KRT76, EFNB1, ABHD6, OXT, TMEM212, AMBN, RSPH6A, YIPF4, GGT5, CADM3, C11orf58, DISC1, POLR2A, MYO9B, PPIAL4A, PRKAG2, DOT1L, HRH2, NUP205, CACNA1I, HUNK, UNC119B, ANGEL2, NDUFA5,
SELENOF, UTS2, DLGAP2, KLRA1P, ODC1, BRF2, SPAG11A, LOC220077, PMM1, FAM120C, POU3F3, PROP1, GAD2, CEBPD, NCKIPSD, SETD3, GALNT3, CTNNA1, GLRA2, POU6F1, MCHR1, RIF1, TAFAZZIN, HCN4, TFDP2,
TSPY1, CEBPE, OAZ1, NCR1, DMWD, HOXD10, PPFIA2, ZCCHC4, RGS9, CAMK4, MMP27, HNF4A, BZW2, MAGEB3, KCNC3, CCDC88C, OR5I1, ABCD1, GABRB2, NCAPH2, CXCL2, RBM12B-AS1, DCAF1, CATSPERG, MASP2

Down-regulated or lower (300):
TP53AIP1, OSBP2, ATRN, ICMT, VPS35L, HOXB8, TIMM50, BCL10, ZRSR2, SPOUT1, SLC35B1, GSDMD, SLCO5A1, NDUFS2, DHTKD1, FOXD2, NPFFR1, SPSB1, RNF220, ATG4B, RPIA, GAREM1, LZTR1, ZKSCAN3, GRHPR,
YJU2, LRP1B, UCP3, CREB1, ELP6, KCND1, SDHA, RETREG1, IRGC, PIN1, CPA1, POLD2, HTR1D, NIN, ATOSB, TAF2, CPLANE1, JRK, IRF3, PIGZ, NAA15, STX17, ZDHHC3, C1orf159, TNNI3K,
NDOR1, FGF23, RBBP6, PITPNA, PRLH, PBRM1, DPF2, TGIF2, MANEA, CSF3, ZNF324B, RNPEPL1, OPA3, SBSPON, COL18A1, MPHOSPH10, NPC2, DENND3, ARHGAP1, APEX2, SPG7, S100A4, DCP1A, ZNF24, CEP350,
ITGA3, IARS2, TRAK1, ERF, COPG1, MOBP, TOP3A, ARNT2, RAB30, TRBV10-2, P2RY10, ACTR1B, LDHAL6B, CIITA, VIP, CSK, KLF1, LSR, FZD7, TBC1D30, UBR4, C13ORF41, AKAP6, GPR65, LIMS2,
CTSZ, MLN, ARID3B, TRPA1, DNAJB5, KIR2DS5, SMIM14, RNF103, SEPTIN9, GPR135, CANT1, MGAT2, NACA2, SIPA1, POLRMT, PRR7, SNX29, AKAP10, ADGRD2, OGG1, KNG1, TWF2, AKAP4, NPAT, BACE1,
GGA2, ASL, USB1, ENDOU, HAPLN2, PTPRH, GNG3, CFLAR, NAT8B, RPL32, UBE4A, TES, RUFY3, SMYD5, WDR18, FEM1B, ATP2C1, MTHFR, PACC1, AK5, DCLK2, RNFT2, F12, PIAS4, PCYT2,
CACNG4, ST8SIA3, SLC35C1, TRIM26, IDI1, SLC25A31, SPEF1, BBC3, EXOC6B, HMGA2, CARD9, BOP1, LLGL2, KRT8, DNAJC6, ZNF223, PAOX, CNPY2, PRKACA, PHF11, SPRING1, NFKB1, RMND5B, GPSM3, CRY2,
VENTX, S100G, HDAC4, PSD4, GATA1, BAZ2B, RAB40B, NPDC1, LYL1, RPL35A, ADAP1, TRIP4, CCDC85B, SFSWAP, TREM2, TADA3, APOBEC2, RPS4X, WIPF2, GIGYF2, PUF60, ITGB4, TMED1, CA5BP1, CDK4,
KCNJ1, LSM3, CCDC121, RPS24, ZFP64, CDK10, ART3, PUM1, GPX2, NPY2R, ARID4B, FKBP2, MED16, NUP93, RNF40, IRF4, GALT, FOXB1, FOXH1, TMEM151B, XPA, CLDN11, SIM1, WNT2, RAD9A,
INE1, CRYGB, LRRC41, NRAP, PRRG2, A4GALT, CSF2, SPHK2, PITX3, SAMD9, RPLP0, MISP, TFR2, POU2F1, ARMC7, SUZ12, SAMHD1, SEC24A, NFKB2, DKFZP434A062, EFNA3, HCFC1, ZFHX3, CCDC87, PIGH,
GPR45, BTD, STEEP1, ENOPH1, SLC38A12, TRPC4AP, ZIC3, LIPC, ADORA1, OAZ2, USP19, MSRB2, RBM5, ATR, LOC100287590, CDH18, FGF1, DGKQ, TSSC4, ARPIN, MAFG, PTGER4, SHB, SPRED2, TMCO1,
MGAT4B, OSGEPL1, ANGEL1, KATNB1, CDK3, VCL, SLC12A1, CALR, SAP30BP, UGGT1, GRAP2, INTS15, NDUFS7, SEMA6A, OSGIN2, SMG7, ELL, JPT2, F13B, CUL2, MAP4K5, CPEB3, EPB41L3, AKR7A2, YTHDF3
